# Irinotecan (hydrochloride)_HT-29

Organism: Homo sapiens
Source: Harmonizome dataset Tahoe Therapeutics Tahoe 100M Perturbation Atlas
Set type: drug perturbation
Association: gene-drug perturbation associations by differential expression of gene following drug perturbation
Measurement: gene expression by RNA-seq

Irinotecan (hydrochloride) perturbation in HT-29 cell line (Tahoe Therapeutics)

Increased expression (100):
- KRT8 (keratin 8)
- KRT18 (keratin 18)
- SLC2A1 (solute carrier family 2 member 1)
- SRRM2 (serine/arginine repetitive matrix 2)
- ACTG1 (actin gamma 1)
- RPL23 (ribosomal protein L23)
- PLEC (plectin)
- LOC112694756 (uncharaterized LOC112694756)
- PPP1R15A (protein phosphatase 1 regulatory subunit 15A)
- MYH9 (myosin heavy chain 9)
- ANKRD11 (ankyrin repeat domain 11)
- ANXA11 (annexin A11)
- MYH14 (myosin heavy chain 14)
- ATXN1 (ataxin 1)
- EIF1 (eukaryotic translation initiation factor 1)
- NUMA1 (nuclear mitotic apparatus protein 1)
- HSPA8 (heat shock protein family A (Hsp70) member 8)
- ACTN4 (actinin alpha 4)
- AGRN (agrin)
- MAL2 (mal, T cell differentiation protein 2)
- SNTB1 (syntrophin beta 1)
- SLC45A4 (solute carrier family 45 member 4)
- EPS8L1 (EPS8 signaling adaptor L1)
- OGA (O-GlcNAcase)
- SQSTM1 (sequestosome 1)
- VEGFA (vascular endothelial growth factor A)
- PTK2 (protein tyrosine kinase 2)
- N4BP2L2 (NEDD4 binding protein 2 like 2)
- ARHGAP23 (Rho GTPase activating protein 23)
- AHNAK (AHNAK nucleoprotein)
- RPL13A (ribosomal protein L13a)
- CNOT12 (CCR4-NOT transcription complex subunit 12)
- MYO18A (myosin XVIIIA)
- AGAP1 (ArfGAP with GTPase domain, ankyrin repeat and PH domain 1)
- PDE4D (phosphodiesterase 4D)
- NSMCE2 (NSE2 SUMO ligase component of SMC5/6 complex)
- HNRNPA1 (heterogeneous nuclear ribonucleoprotein A1)
- HYOU1 (hypoxia up-regulated 1)
- EEF2 (eukaryotic translation elongation factor 2)
- MGAT5 (alpha-1,6-mannosylglycoprotein 6-beta-N-acetylglucosaminyltransferase)
- SLC7A1 (solute carrier family 7 member 1)
- HSP90AB1 (heat shock protein 90 alpha family class B member 1)
- EIF4B (eukaryotic translation initiation factor 4B)
- GANAB (glucosidase II alpha subunit)
- RBM33 (RNA binding motif protein 33)
- RPL4 (ribosomal protein L4)
- P4HB (prolyl 4-hydroxylase subunit beta)
- PGK1 (phosphoglycerate kinase 1)
- LAMB3 (laminin subunit beta 3)
- TUFT1 (tuftelin 1)
- TNIP1 (TNFAIP3 interacting protein 1)
- SUPT5H (SPT5 homolog, DSIF elongation factor subunit)
- UBR4 (ubiquitin protein ligase E3 component n-recognin 4)
- NFE2L1 (NFE2 like bZIP transcription factor 1)
- EIF4H (eukaryotic translation initiation factor 4H)
- LUC7L3 (LUC7 like 3 pre-mRNA splicing factor)
- SREK1 (splicing regulatory glutamic acid and lysine rich protein 1)
- NFIA (nuclear factor I A)
- GCLC (glutamate-cysteine ligase catalytic subunit)
- GNPDA1 (glucosamine-6-phosphate deaminase 1)
- GFPT1 (glutamine--fructose-6-phosphate transaminase 1)
- TPM3 (tropomyosin 3)
- NACA (nascent polypeptide associated complex subunit alpha)
- STK24 (serine/threonine kinase 24)
- HDGF (heparin binding growth factor)
- TAF15 (TATA-box binding protein associated factor 15)
- NCOR2 (nuclear receptor corepressor 2)
- HDLBP (high density lipoprotein binding protein)
- GRAMD1B (GRAM domain containing 1B)
- RPL21 (ribosomal protein L21)
- PTPRF (protein tyrosine phosphatase receptor type F)
- HLA-A (major histocompatibility complex, class I, A)
- NAALADL2 (N-acetylated alpha-linked acidic dipeptidase like 2)
- HNRNPA2B1 (heterogeneous nuclear ribonucleoprotein A2/B1)
- RPL11 (ribosomal protein L11)
- FLNA (filamin A)
- RPS3 (ribosomal protein S3)
- ST14 (ST14 transmembrane serine protease matriptase)
- SLC1A5 (solute carrier family 1 member 5)
- PLEKHA6 (pleckstrin homology domain containing A6)
- RPS12 (ribosomal protein S12)
- YWHAG (tyrosine 3-monooxygenase/tryptophan 5-monooxygenase activation protein gamma)
- RICTOR (RPTOR independent companion of MTOR complex 2)
- SAMD4A (sterile alpha motif domain containing 4A)
- EEIG1 (estrogen-induced osteoclastogenesis regulator 1)
- TNS1 (tensin 1)
- PRRC2C (proline rich coiled-coil 2C)
- HSPA9 (heat shock protein family A (Hsp70) member 9)
- C6orf62 (chromosome 6 open reading frame 62)
- BCL2L1 (BCL2 like 1)
- EEF1G (eukaryotic translation elongation factor 1 gamma)
- IGF1R (insulin like growth factor 1 receptor)
- BLCAP (BLCAP apoptosis inducing factor)
- EIF2S2 (eukaryotic translation initiation factor 2 subunit beta)
- EEF1A1 (eukaryotic translation elongation factor 1 alpha 1)
- TNRC18 (trinucleotide repeat containing 18)
- CCNY (cyclin Y)
- ERBB3 (erb-b2 receptor tyrosine kinase 3)
- CALR (calreticulin)
- BRD2 (bromodomain containing 2)

Decreased expression (100):
HSPA5, HSP90B1, GAPDH, NDRG1, SLC12A2, LMO7, RPS2, TMEM123, ERRFI1, FTL, TNFRSF21, PNRC1, SAMD12, RPS24, RPLP1, ERO1A, ATP1B1, PDZD8, RBM39, KDM3A, CALM2, WWC1, P4HA1, RPL7, IPO7,
PIK3C2A, PRKN, ZNF207, KRT20, TPT1, LIMA1, FRY, S100A10, ZSWIM6, CLTC, CD2AP, STAU1, MORF4L2, CANX, ARHGAP5, SEC31A, ADARB1, GOLGA4, AGR2, CCSER1, ANKHD1, NAMPT, HMGB1, LAMA4, EPS8,
GOLT1B, MYO6, NIPBL, CLINT1, RAB10, TMC5, NFKBIZ, MYO1E, TJP1, PTMA, RTN3, SERPINA1, NTN4, CYP3A5, RPS5, GALNT3, FOXO1, FAM135A, POF1B, DNAJA1, UBR1, CEP350, IRF2BP2, SKP1, ROCK2,
MAGT1, STAT3, ATP2A2, MMP7, COPB2, FTH1, SEC24A, ARFGEF2, IFIH1, PAPOLA, IFNGR1, NFE2L2, IL6ST, CSNK1A1, HSPH1, EML4, GPHN, ASPH, RHPN2, TXNRD1, UFM1, TM9SF3, PITPNC1, DNAJC3, ARIH1
